Organism: Homo sapiens
Source: Harmonizome dataset LINCS L1000 CMAP CRISPR Knockout Consensus Signatures
Set type: gene perturbation
Association: gene-gene associations by differential expression of gene A following perturbation of gene B
Measurement: gene expression by L1000 assay

Increased expression (250):
HSPA1A, DNM1L, IFI6, GNAS, CXCL8, CXCR4, CASP2, LIMCH1, S100A8, SPOCK1, PCCB, ERGIC2, S100A7, HSPH1, TUBB6, GOLT1B, PFKP, GPRC5A, CFB, SINHCAF, COCH, IFI27, HSPA6, CA2, SP110,
KRT18, MX1, FEZ1, THBS2, CAST, PHLDA2, H2BC12, S100A9, S100A10, AKR1B1, CIAO3, LBH, TIPARP, ATP6V1D, BAX, PHYH, HSPB1, DNAJB1, CCL20, CTSA, MVP, TNFRSF12A, HDAC9, CNOT4, BEX4,
EIF5A, CRABP1, MAP4K4, SP100, MYO1C, CLTB, NUTF2, RAMP1, PAK1, EGR1, SERPINH1, GBP2, RARRES2, NVL, LXN, CXCL2, JUNB, TSPAN13, SSR3, TRIM22, GRB7, STK39, BSG, EIF2S3, ELK3,
UPP1, IFIT1, PRAME, NUAK1, SCG5, IL6, ST14, HNRNPL, PRSS21, NRCAM, SC5D, AP2B1, SCGB2A2, DKK3, MRPS28, OPN3, HERC6, KDM3A, CHRNA3, RCAN2, CCDC91, NDN, GREM1, PHF11, SMAGP,
IKBKE, THSD7A, EXT1, TICAM1, INA, HMOX1, PLCB4, MAL, IGF2BP3, DNAJC7, ITGAV, PGAP6, GMPS, MDK, HLA-B, HTRA1, TPP1, SERPINI1, CHGB, TAGLN2, IGF1R, SLC12A8, CAPRIN2, IL1RN, ARL6IP5,
RGS2, UBE2L6, INHBA, ALDH1A3, GPC3, TNFSF4, AMIGO2, GAL, JAK1, LYRM4, STK17A, ABHD4, CAMK2N1, DEGS1, LIF, LMO3, IFI16, ANXA2, SLCO3A1, FXR1, ROBO1, SPINK1, HOMER3, TIMP1, CNPY3,
YARS2, CPEB1, MCUB, IRF7, ATP6V1H, ATF6, ARF3, TGFBI, MYO6, TNIK, C3, SP140L, TPM1, LIMS1, VLDLR, AREG, KRT7, RORA, GALNT7, RNF125, TMEM45A, TRIM38, MCL1, RIGI, LYPD1,
GNAI1, PDGFA, ITM2C, ZYX, SLC19A2, SERPINA3, MKLN1, IER5, RTCA, GBA1LP, ISG20, SLC35F2, BMP7, MALT1, HSPA5, TNFAIP3, BST2, LAMB3, TDRD7, CDC42SE1, GADD45A, PMAIP1, PLOD2, BMAL1, CAPN2,
MBOAT7, IL1A, CUL1, PLEKHA5, OAS1, ARPC1B, WASF1, DDX60, SCGB1D2, RPS4Y1, FLT3, RAB29, CST6, UXS1, SATB2, ZMAT3, MTX2, GDF15, LRRN3, DSP, PRKCSH, CMAS, TRIP12, KRT8, MYO1B,
FEZ2, HSPA8, SEMA5A, HOMER2, CFI, MED21, NKX2-2, SPRR1B, SCPEP1, MANBA, JUP, LRP4, ARHGAP17, C1QL1, TMEM248, PARP12, EMP1, ANXA2P2, IGF2R, BPHL, EDN3, RALA, GRN, REEP1, RGS4

Decreased expression (250):
SCD, NUSAP1, KAZN, PCLAF, KIF20A, NTS, KIF11, S100P, ID4, ANPEP, IGFBP4, CEP55, CHI3L1, ADD3, MME, ADIRF, TNFAIP2, HELLS, ID1, CXCL12, MAMLD1, IRAK1, CBS, MYLK, TMEM158,
PTTG1, MARCKS, ALDH1A1, GABRP, SLC6A8, PBX1, ADAMDEC1, OIP5, RPA3, HMGB3, PBK, ESR1, NTRK2, SLC7A1, ARHGEF10, PSAT1, PLCB3, COL1A2, CDC42EP4, MXI1, IGFBP2, AGR2, NDUFB8, MTHFD1, LGALS13,
CSF2RB, IL13RA2, SLC1A3, CALML4, MMP12, KIF18B, PRC1, CLDN10, GTSE1, TFF1, ABCC5, ICMT, SLC35E2B, UNC13B, DEFA4, ERLIN1, SYNE2, ACAT2, TYMS, CXCL9, DLGAP5, PLA2G2A, ZWINT, CDKN3, COL5A2,
ARL3, TXN, DLG5, SLC37A4, XPNPEP1, FZD1, DMD, SPON1, MRPS16, DES, ACTA1, TFF3, SLC7A11, ALOX5, PGD, PGAM1, AKR1C3, CTBP2, PDZD8, MID1, NQO2, INPP5A, RXRA, DHFR, CTH,
CDC42BPB, ALDH18A1, CD8A, FMO2, C1QA, NADK, PER3, WIPI1, AMD1, GAS1, CDK19, LTF, ACSL5, TTN, CCNB1, TNNI2, ENO1, EDRF1, SPRY2, SLC26A2, BIRC5, SIAH2, PTP4A2, SLC39A6, PYCR1,
CAMKK2, GINS2, COQ8A, ERLIN2, GZMB, RTF1, MFHAS1, RPS6KA2, CROCCP2, LEF1, MYBPC1, GSTA4, GBA3, CITED2, CENPX, DCXR, PLPP3, CP, OLFM4, POLR2I, LYZ, MT1E, GNAO1, C1QB, RRM2,
RUNX3, ALDH3A1, MEST, CDKN2C, AGPAT5, ZEB1, ARFGAP3, NCK1, TRIB2, MKI67, CYBRD1, RAD51C, TNNT1, IFITM1, SHLD2, DOCK1, MAD2L1, ARHGAP6, CYB561, MYH2, KLHL41, ARHGAP19, COL11A1, TNNI1, BLVRB,
LOC730101, GNA11, RPS6KA5, FTO, GRAMD1C, CUTC, CENPE, MYBL1, MTMR4, GGA1, CRISP3, LARS1, FST, COL6A2, COL6A3, H2AZ1, MYO5C, DRC9, KCNE4, CCL4, GIPC2, MELK, RPL35, DHCR7, NKG7,
CIT, ECHS1, TK1, BNIP3, SERPINA1, REG3A, FCGR2B, GZMA, KIF14, FBXO5, GRAMD4, PCK2, RPL26, USP7, FKBP14, GSTA1, PARP16, MYOT, HMMR, ENPP2, UGDH, GAPDH, NR2F1, IMPDH2, NR2F2,
ADCY3, BCCIP, PPP1R3C, ZBTB18, KIF15, BDH1, LAMC1, SRGN, SF3B5, UBE4B, SLC2A5, MT1M, DEFA5, BLCAP, SLC7A7, SLC22A4, DNASE1L1, ZDHHC6, HOXC6, FBP1, MT1G, AKR7A3, ACTC1, IDE, PAPSS1

Set: KAT6B
K(lysine) acetyltransferase 6B. The protein encoded by this gene is a histone acetyltransferase and component of the MOZ/MORF protein complex. In addition to its acetyltransferase activity, the encoded protein has transcriptional activation activity in its N-terminal end and transcriptional repression activity in its C-terminal end. This protein is necessary for RUNX2-dependent transcriptional activation and could be involved in brain development. Mutations have been found in patients with genitopatellar syndrome. A translocation of this gene and the CREBBP gene results in acute myeloid leukemias. Three transcript variants encoding different isoforms have been found for this gene. [provided by RefSeq, Mar 2012] (NCBI Entrez Gene Database, 23522)
Link: https://ncbi.nlm.nih.gov/gene/23522
